Organism: Homo sapiens
Source: Harmonizome dataset Tahoe Therapeutics Tahoe 100M Perturbation Atlas
Set type: drug perturbation
Association: gene-drug perturbation associations by differential expression of gene following drug perturbation
Measurement: gene expression by RNA-seq

Increased expression (100):
RBM39 HSP90B1 EZR GFPT1 FNDC3B HSPA5 POLR2A SPTBN1 UBR5 PPP1R15A GOLGA4 NDRG1 KDM3A KMT2C MGAT5 ZNF292 PLEC NBAS CTNND1 FAT1 TUFT1 HSPA9 ESYT2 ANKRD11 MYH9
CEMIP COG5 KDM6A TSC22D2 HUWE1 DSPP TFG ZFAND3 TXNRD1 ADAM17 TANC1 DNAJC3 XPO1 PSME4 ITGB1 CANX AHNAK SRP54 ARHGEF12 EIF2AK3 OGA PCBP2 LMTK2 HYOU1 KDM7A
CLIP2 FXR1 PDIA3 SPAG9 DSCAM RAB6A USP3 CREB3L2 YAP1 CCNL1 CALU HBP1 NCOA3 USP9X NPTN AFDN ANXA11 TMEM39A FHIP1A NCKAP1 MTMR3 RBM33 NAMPT SND1 TM9SF3
BIRC6 TMF1 RAB1A KDM5B GCLC SUPT5H RNF43 STT3B WAC OGT STAG2 ARF4 MATR3 SUCO KMT2E DYRK1A CKAP5 BTAF1 SHB ORC4 PPFIBP1 TRA2A CEMIP2 UAP1 SEL1L

Decreased expression (100):
FTL, PTMA, TMSB10, GAPDH, RPS21, RPL35A, TPT1, RPL12, RPS6, MAML2, KRT18, PABPC1, RPLP2, HSP90AA1, RPLP1, KRT8, RPS3, RPL23, BCL2L1, RPS13, B2M, RPL37A, RPL18, RPS19, EGR1,
EIF1, RPL31, LOC102724023, RPS5, PERP, RPS27A, PPDPF, RPS25, CCND1, RPL28, RPS8, ACTG1, RPS12, YWHAB, PMEPA1, RPL8, RPL32, RPL19, ZBTB20, EPCAM, NFAT5, NCEH1, RPS24, IFITM1, RPS14,
DCBLD2, CST3, CBX3, RPS11, RPL36A, RPL26, SMURF2, RPLP0, EHBP1, PSMA7, IFITM3, TMSB4X, S100A6, ROCK2, RPL27A, DLG1, EDN1, GSTP1, RPL15, ATP5F1E, RPL11, RPS17, PATJ, RPL34, GNAS,
SLC20A2, RACK1, SOX4, PLSCR1, RPL37, RPL35, IFI27, HSPD1, CDC42BPA, SLC38A1, NUCKS1, RPS15, STAT1, MACC1, IFI6, RPL36, RPL7A, HLA-A, IER3, RPL9, HDAC9, CALM2, ANXA2, S100A10, EIF5B

Set: Sivelestat (sodium tetrahydrate)_SW1417
Sivelestat (sodium tetrahydrate) perturbation in SW1417 cell line (Tahoe Therapeutics)
